# PLEKHA4

Organism: Homo sapiens
Source: Harmonizome dataset CM4AI KOLF21J CRISPRi Gene Perturbation Atlas
Set type: gene perturbation
Association: gene-gene perturbation associations by differential expression of gene A following perturbation of gene B
Measurement: gene expression by RNA-seq

pleckstrin homology domain containing, family A (phosphoinositide binding specific) member 4.  (NCBI Entrez Gene Database, 57664)

Increased expression (381):
GRHL3, IFIT1, PCDHB16, SERTAD1, LOC107985101, BTC, ZBED8, ITGA11, FKBPL, PHOSPHO2, CATSPER3, SMC1B, TNFRSF10C, MASP2, GOLGA6L7, GPRASP2, NLRC4, NODAL, ACP3, CHRND, EQTN, PYCR3, SLC2A14, KLHL34, CLTRN,
RASGRP4, SSTR2, SPTLC3, CGREF1, CALHM6, DAPL1, ALX3, PLA2G15, KCNA3, TRIM45, SP140L, GPR87, MPZ, CCDC71, MYL2, PLPP7, NICN1, PAH, HSH2D, ARHGEF38, BAIAP3, GPR68, NUDT4B, ADGRB2, TYMP,
OCA2, PRR19, RNF32, RFNG, KLHL24, PDE7B, SLC22A13, SULT1A3, SHCBP1L, GIMAP2, ZNF230, GDNF, XCL1, TSEN15, NOL3, MYH2, TRIL, SYCP3, GYPE, WLS, FLI1, SLC39A4, RFPL3, UNC93A, ZAR1,
C8orf74, SHD, NHLH2, TMC3, HIPK4, GNRH1, LRRC61, LRRC63, DDX28, UCMA, BMP5, C3AR1, YPEL4, CBY3, H2BC10, BRINP2, PUS10, PTGFR, TRPV3, RGL4, GSG1, GLRA3, RGPD3, ZNF563, HPSE,
NT5E, FABP12, CRIP1, ASGR2, ERN2, IL5, ZNF630, BCO2, ZNF442, LOC124901449, GC, BIK, CCDC17, ABCC10, CDX2, APOBEC3G, SPDYE6, SYCP1, ANGPT4, MEP1B, OVOL3, INAFM1, ARL14EPL, ATP6V1G2, FAM107A,
TAF1C, SPA17, TOX2, PABPC1L2A, SPAG4, ATP2B2, ZFP3, OVOL1, HTR3E, GJD2, PIWIL2, MC1R, PIGZ, TSSK6, CYTIP, TNFRSF6B, FAM228A, TRIM17, OR2A42, EYS, CNTNAP4, PKD1L1, C9orf43, TNFSF15, DUSP8,
IL5RA, KCNQ4, UNC5CL, GJB5, IGFL4, DUXB, GJA9, GJA4, SIX1, C19orf73, ELF4, ZNF285, BTN3A1, TXLNB, PARP3, SLC6A1, FAM167A, ADAMTS9, ZNF491, ZNF492, LOC102723564, GJB1, PKLR, RTBDN, F11,
SCX, NIPAL4, SLC11A1, CPA5, GABRR2, SNX31, RPS21-DT, TTC9B, COX7B2, BCO1, MAP3K4-AS1, IRF2-DT, FOS, PCP4, DGCR6, HOGA1, ECE2, APOB, EBF4, FNDC1, RSAD2, GAGE10, CLC, IGFBP7, IGFBP3,
GRIN1, GREP1, FATE1, LYG2, MAMDC4, CLRN2, SSC5D, RNF122, BCL2L15, RGS8, DPH1, RAPGEF3, TMEM253, FAIM2, AOC2, FAM151A, PCSK1, ALOX12B, DRC10, SMPD1, SLC36A2, LOC124900192, GSDMA, SLC38A8, ADGRD2,
NT5C1B, HEY1, ILDR1, ARFRP1, LRRC19, EPHA10, SERPINI2, TAAR1, MXRA5, RBM20, AMN, TPPP2, KIFC2, SIGLEC15, NTN5, INPP1, TMEM200B, SPHK1, IFI27, PITX2, SLIT1, RIPOR1, PSTPIP1, ZFP36, AOC1,
EFEMP2, FLNC, CEACAM20, SYMPK, DNAH5, DNAH7, NKPD1, TRAF3IP3, ALDH1A2, EYA4, RBP5, DNAAF3, MYL5, MYL4, ITIH4, NMUR1, RTP1, DCHS2, OTOF, NPY, VSTM5, CTDNEP1, VENTX, TSHR, TOR2A,
GRM6, CPTP, MSANTD1, SLITRK4, CARNS1, SP100, GARIN1A, SUN3, STMND1, LPAR5, ITPRID1, FZD9, RAB3IL1, DNAJC28, KIF4B, LHFPL7, MINDY4B, GNG3, CFAP100, SLC30A10, KICS2, PADI3, SDSL, MINAR1, ALLC,
C10orf90, LPO, MARCHF10, ABCD1, GLT6D1, MFSD6L, LCP2, CRACDL, PCSK4, MKX, AKAP9, NCAM1, CMTR2, CNTROB, LSM3, CDK6, NOMO3, SMYD2, LAMC2, RBKS, CCNE2, IPO5, LRIG2, KPTN, SMC6,
DUSP16, GPRASP1, NFIA, SEC14L4, EBLN2, RASIP1, SAFB2, UNC119B, SNX19, SELENOF, SNAPC1, JUN, TTC23, CYP19A1, POLR3GL, GMPS, SLC1A3, MRPL27, HSPA2, TCF7L1, NOL8, MRPL9, EIF1, PDK2, LCORL,
MCPH1, TTC17, DRC4, LTO1, RC3H2, PARK7, GGT7, NT5C3B, DNAJB14, MSRA, TXNL4A, SNU13, NDUFA3, RAB7A, RHOQ, PAK4, SLFN12, OTUD1, AK8, RCHY1, MMP9, SLIT3, ATP5IF1, SMG9, HMGN1,
BTF3, SLC12A9, HMGN2, MACO1, PIAS4, DDX3X

Decreased expression (238):
AMMECR1L, ZNF449, MPZL3, CXCL6, PINLYP, TXNL4B, FJX1, RARRES1, OSCAR, FER1L5, SPCS3, ZNF800, CPA6, OMA1, SKAP2, ZSCAN1, FAM156A, RNPEPL1, SPATA1, SGPP2, CD163L1, PRICKLE3, TGFBR3, CCDC88B, SLC25A20,
GABRG3, CHRDL1, C17orf100, CREB5, APOL2, CLPSL2, LDLRAD4, CHRM2, SNX11, PPP4R2, CCDC80, PRPF8, ANGPTL4, HSPB8, ZSCAN20, MMP19, ZNF570, STX19, IGFLR1, CLDN18, KCTD12, CCDC122, ACTA2, TBC1D30, DYNLT3,
ACSL6, GRAMD1C, MISO1, DIS3L2, GABRA2, SCARF2, RAB32, SHANK1, DOK1, MYO5C, MRGPRF, IGF1, SCAMP4, PSME3, TMEM91, ZNF417, FAM110A, ACAP3, MAN2B2, NKAIN4, CAMSAP3, DEPDC4, SPIN2A, NAB2, CIMAP3,
KIF18A, LAMC3, EMD, ZFP91, DHX36, FSBP, COMTD1, SKAP1, ZSCAN9, SCAF1, MRPL16, LIG1, HMGA2, UBE2L3, WASL, TRIB1, PIERCE1, SGF29, PAPLN, ZNF391, RAP2C, PWP2, WDR49, RLF, ZFYVE1,
PTRH1, WWOX, PRKCG, ANKRD49, EID2B, TEN1, LIN7B, SOX9, CAMK1, SEPTIN6, PNKD, AFF3, ODC1, WDR74, SPIRE2, CHCHD3, HAPSTR1, SH2D4A, CLK3, SYCE1L, DCX, AP5M1, FBXL6, ALAD, USH2A,
ITPRID2, NUP98, PNKP, VPS36, SMG1, AOPEP, RINT1, PSMD14, RNF115, SNRNP35, SH2D5, RAP1GAP, UBXN11, ASB6, SLC41A2, FAM3A, PGBD2, PTGES, FAAH, ZNF18, CNKSR1, ZNF225, MGST3, GNB2, SDC3,
HERC2, HDHD3, GANC, MRPS25, TEAD1, CUL2, BCL9, HPS3, PNPLA4, SLC25A39, MAX, TET3, CLCN5, BLCAP, TSPAN14, CFL1, ENOSF1, TRNAU1AP, MOB1A, STPG2, GNPDA2, DPP9, RABEP2, NACC2, GLYATL1,
ZNF275, NKTR, ZNF667, COL9A3, RAD21, CCNA2, ARHGEF28, GCFC2, USP10, EYA3, DCP1B, CYTH1, NUCB1, ALKBH4, ATG4C, ABHD3, SP110, PDP1, SLC25A3, GPATCH1, ALDOA, SLC2A9, MAN1C1, BRPF1, ZNF211,
SYNGAP1, ARL11, THRB, ZNF557, JMJD4, EMP3, FGFRL1, ECHDC2, TNNI3K, ECRG4, GRIK3, GOLGA8A, PRR14, ZFAND2A, SEPSECS, SLC39A6, PCDH10, SELENOP, RLIG1, THOC1, ACTN3, ZNF845, TRIM35, RAB8A, AKT1S1,
RPAP1, H2BC5, ZNF175, NGRN, TRPM7, LRRC75A, CRYBG2, RALA, GATAD2A, NPAS1, DCP1A, TBC1D2B, BSDC1
